Organism: Homo sapiens
Source: Enrichr library LINCS L1000 Chem Pert
Set type: genes differentially expressed after treatment with a drug or compound
Resource: https://clue.io/

Up-regulated or higher (20):
ANAPC5, EHBP1, EHD2, EPS15, FLAD1, GPRASP3, HMOX1, IL27RA, ITSN1, LEPR, MAPK13, MYDGF, NPEPL1, NTRK2, PTMA, PTPN6, REEP4, RPA1, RREB1, SYNRG

Down-regulated or lower (33):
- MYL9 (myosin light chain 9)
- DDX19A (DEAD-box helicase 19A)
- DHRS7 (dehydrogenase/reductase 7)
- ZYX (zyxin)
- MTCL1 (microtubule crosslinking factor 1)
- TALDO1 (transaldolase 1)
- FTSJ1 (FtsJ RNA 2'-O-methyltransferase 1)
- TANC2 (tetratricopeptide repeat, ankyrin repeat and coiled-coil containing 2)
- COA1 (cytochrome c oxidase assembly factor 1)
- ZNHIT2 (zinc finger HIT-type containing 2)
- EEF1G (eukaryotic translation elongation factor 1 gamma)
- FAM149B1 (family with sequence similarity 149 member B1)
- CCR9 (C-C motif chemokine receptor 9)
- ASIC2 (acid sensing ion channel subunit 2)
- CBX8 (chromobox 8)
- BAD (BCL2 associated agonist of cell death)
- PIK3CA (phosphatidylinositol-4,5-bisphosphate 3-kinase catalytic subunit alpha)
- ZNHIT3 (zinc finger HIT-type containing 3)
- GABRG2 (gamma-aminobutyric acid type A receptor subunit gamma2)
- ZNF862 (zinc finger protein 862)
- ESRRA (estrogen related receptor alpha)
- ZNF783 (zinc finger protein 783)
- BEND5 (BEN domain containing 5)
- FOLH1 (folate hydrolase 1)
- ZNF787 (zinc finger protein 787)
- CYP2A7 (cytochrome P450 family 2 subfamily A member 7)
- ZNF79 (zinc finger protein 79)
- SGF29 (SAGA complex associated factor 29)
- ZSCAN16 (zinc finger and SCAN domain containing 16)
- PPIL2 (peptidylprolyl isomerase like 2)
- C2CD2 (C2 calcium dependent domain containing 2)
- ZSCAN12 (zinc finger and SCAN domain containing 12)
- ZNHIT6 (zinc finger HIT-type containing 6)

Gene set: CPC013 ASC 24H-BRD-K63923597-10.0
